Organism: Homo sapiens
Source: Enrichr library Gene Perturbations from GEO
Set type: genes differentially expressed after knockdown, knockout, mutation or overexpression of the named gene
Resource: http://www.ncbi.nlm.nih.gov/geo/

Up-regulated or higher (349):
DBI SFN TNFRSF21 IER2 PSCA RPS27L BAMBI KDELR2 RPS15 NAA50 VAMP8 RBBP7 ANXA8 TRIM28 CANX PMAIP1 PSMA4 SLC71A1 PSMB5 GANAB TIMP1 LRRC8D DKK1 ISG15 CTSA
MALAT1 TMEM45A SLC16A6 FUCA2 PRR13 EEF2 PNRC2 WARS1 ID3 EPAS1 SRGN ITPRIP LAMTOR1 PRSS23 MKNK2 CCL5 MDH2 NDUFV2 H2BC5 LAMB3 SPOCK1 MRPL45 TFF1 CCDC51 UBB
SLC16A3 BSG C4BPB ATP1B3 ARF4 CRELD2 SELENOP JOSD1 SLC39A10 ACTN4 OXSR1 SNRNP25 KRT17 RABGGTB DSP EIF4A3 BTBD3 CISD1 DNAJA1 MYDGF PRDX1 FYN ATP1B1 CLU LY6K
CCN1 TUBA4A HSPA5 TUFT1 CHCHD2 IFI44 ZC3HAV1 B2M HADHB IFIT1 RNPEP PLAC8 TUBA1B HSPA8 FSTL3 SIK1 CS DUSP1 TAGLN2 GALNT2 DDX3X FTL HSP90AB1 HLA-A SET
CGA SPCS2P4 ARPC5 ITGAE OAS1 GOT2 RAB5IF ARL8B RTRAF CDKN1A COX8A TNFRSF12A DUSP5 FEN1 GDA ACTG1 SNHG16 NDRG1 TUBB6 UQCR10 EIF2S3 SNRPB SGK1 IL6 OSTC
UQCRFS1 NDUFS2 RPS19 GNG5 OLR1 UFD1 ZFAS1 TIGAR IER5 BZW1 IFIT2 RGS2 TDP2 NDUFAB1 UBC SNHG15 C4BPA EIF4H HEXB YWHAB NAE1 DCAF6 NPTX1 RND3 ISG20
TCEAL9 GADD45A BLCAP PCSK9 AARS1 SELENOW ALDH9A1 MFF GKN2 HLA-C NFKBIA ANXA2P2 PTGES SEC31A JPT1 CD24 TUBB3 RPL39 PSMC1 EEF1D SSR4 PSAP VWA5A HSP90AA1 HERPUD1
HERC5 NCOA4 NONO HES4 LIMA1 SDC4 RPL41 SDR16C5 F3 S100A10 SNAI2 GLO1 MMADHC TXNRD1 EIF4A2 ZBED1 IL7R NDUFA1 RAB9A ERP29 TXN KLF4 ITGA5 MYL6 KARS1
OAZ1 TXNIP CLPTM1L ATP5MG TRIM16 BTG1 ING1 SLC7A5 LYPD3 DHRS2 PHGDH LPL STK17A PFN1 CEBPB NDEL1 ATP6V0E1 KLF10 AVPI1 PPIL3 IFIT3 IDH1 RNASEK GNS SDCBP
STEAP4 TSPO TMEM230 H3-3B S100A11 TFRC AHSA1 TOB1 ZFAND2A AKR1B1 SNHG6 RPL11 TUBA1C PPP1R15B MED10 HNRNPA0 SOD1 CLIC1 HSPH1 XPOT LAMA1 GABARAPL3 LOC100130476 BIRC2 HSP90B1
TSPAN8 NEK7 NPC2 COL4A2 TPT1 PLK2 MLF2 LPCAT1 PDHA1 TAX1BP3 GSTO1 PLA2G4A PPA1 NARS1 S100A6 MTCH1 SEC61A1 TEX19 CCNG1 CUTA GDF15 TMEM245 CAP1 MRPS35 SAT1
ATP6V1E1 CSRP1 SBDS RPLP1 ADM ALG9 SLC30A7 CYSTM1 EEF1A1P9 P4HB SRP19 ZWILCH HNRNPAB BMP2 RHBDD2 RAB13 ATF4 RPS18 CCNI SLC25A3 CFAP20 CFL1 HLA-B AMOTL2 PRKAR1A
EIF1 LAMP1 TNFAIP3 PAPSS2 COPB1 H2AC6 YIPF5 DENND5A VIM MT-CO2 PPIF RRM1 YOD1 GABARAPL1 PLS3 SOWAHC S100P PSMD2 ACTB RAB31 FERMT2 SAR1A PPIB LGALS3BP ZWINT
PGM1 PTS RRM2 GLRX COX7B TMSB4X TRAM1 NPTN IFITM1 GRN MCM2 ARF1 OASL ANXA2 SEC13 CREM CCT4 CTH GARS1 RARS1 CKAP4 SELENOS CTSL PKDCC

Down-regulated or lower (251):
NPM1, RPL19, GET1, LYPLA1, MIF, PGAM1, TOMM5, CD55, EMG1, FTH1, TMX2, TMED10, SUMO2, ATXN10, METTL23, YWHAQ, PIH1D1, NDUFAF2, CD70, GNG10, LDHB, MRPL14, COXFA4, MT-ND2, ATF1,
PA2G4, CHCHD10, TMBIM6, MRPL54, COX7C, NOLC1, MT-CO1, H2BC12L, CIB1, RPP21, GPX4, TOMM6, SEC22B, RPS3A, TCERG1, MYC, RPS4X, RPL37A, CKB, SLC25A39, KRT18, DYNLRB1, UBE2S, RPL9, RPL14,
SF3B6, YBX1, NAA38, ARL6IP5, TYW3, RPL6, ASS1, GPX1, DDIT4, HDAC1, GPRC5A, PPIL1, EDF1, H2AZ1, GLRX2, RPS9, LUZP6, RPL31, POLD2, CNPY2, NHP2, SNRPG, NOL7, C19orf53, NIPA2,
HSPE1, EIF2S2, RPL24, MRPS7, GTF3A, RPL5, PDHB, IER3IP1, PTTG1, FTH1P5, ERH, MRPL42, KYNU, PRELID1, RPL4, ELOB, NUCLEOLIN, GCSHP5, ECI1, POLR2I, RPS11, RPL13, CCT3, MOSPD1, NDUFB10,
NDUFB2, PRDX6, HMGN1, RPL12, EIF3L, RPL35, RPL8, NIPSNAP2, EBNA1BP2, AP3S1, BTBD1, HINT1, RAN, SLF1, NDUFS5, NDUFAF3, TMEM50A, GABARAPL2, GPI, SPAG7, SRSF2, RPS25, PTMAP5, PDCD10, MT2A,
RPL36, HDGF, SRSF1, BASP1, NDUFB11, NOP56, MAT2A, NDUFA11, USP1, EIF3K, CYC1, RPL26L1, H2BC12, CCT5, EIF1AX, NELFE, RPL23, PSMB4, CFD, RPL10A, NME1, IFRD2, CWC15, MRPS28, TOMM20,
MRPL53, MRPL37, VDAC2, MIR1244-3, IDI1, ATP5F1D, CPS1, RPN2, S100A4, MARCHF6, RBX1, RPL17, RPL29, MGST3, SRP9, RPL32, ORMDL2, RHEB, TXNDC5, MXI1, DMAC1, CMPK1, TMEM183BP, EIF4G2, PABPC1,
RPLP0P6, RPL3, RPL18AP3, UQCRH, DDX21, SNRPD2, CTNNA1, CKS1B, SELENOF, SLC25A6, RPL22, AIDA, PDIA6, PRMT1, TMA7, RPS2, KRT10, OST4, SLBP, ARPC3, NSA2, RPL26, PABPC4, ZRANB2, ECHS1,
UBA52, YBX3, SCML1, ATP5F1C, WFDC1, RPL36A, EPB41L4A-AS1, POLR2L, NNMT, RPS6, SSR2, APEX1, CMC2, RPS14P3, H3P6, ZCRB1, TNXA, NME1-NME2, MRPL13, PABPC3, CD46, SLC39A6, DUT, ATP5ME, SUMO4,
ATP6V0B, NOP2, ARPC2, RPS29, MRPL11, PLP2, RPSA, PAICS, UQCRB, MRPS24, MT-ND3, UXT, VBP1, H1-2, S100A16, RPL7A, PARK7, RPL35A, RPS20, SPCS1, SNU13, RPL22L1, EIF4B, ODC1, RPS24,
HMGN3

Gene set: BRCA1 DEPLETION human GSE22259 sample 65
Study: GSE22259
